Organism: Homo sapiens
Source: Harmonizome dataset CMAP Signatures of Differentially Expressed Genes for Small Molecules
Set type: small molecule perturbation
Association: gene-small molecule associations by differential expression of gene following small molecule perturbation
Measurement: gene expression by microarray

Increased expression (100):
CRKL, GLB1L, HERC5, SNHG14, IRF8, SPAM1, MS4A1, MR1, SLC7A8, OSGIN1, PMAIP1, HEXA-AS1, SYNDIG1, TEX14, TBL2, FGF13, FOXF2, IL12RB1, RND1, TRD, H4C8, MST1, EDRF1, NLE1, TCP10L3,
VLDLR, ZNF821, SLC45A2, LIN7A, TNIK, GADD45B, IFNW1, CNOT9, DDIT4, KPNA5, PSAT1, MCF2L2, MYL10, IFIT2, EGR1, RAB33A, COX6A2, ERG, TMEM242, LINC00652, NBL1, INHBE, ING4, OASL, IFNB1,
CEBPD, KCNJ5, IRS2, RAD52, MAOB, GJD2, NEK9, VEGFA, CYP4B1, IFIT1, CHAC1, RHEB, SLCO3A1, MDFI, ZNF440, TCP11L1, HAP1, SYNGR1, AKR1C4, NIN, NDRG2, STAT4, FOS, NR4A2, YIPF4,
SLC34A2, DDIT3, DDX60, PRKG2, B3GALT4, N4BP2L2, SLC7A11, HMOX1, ATF3, DHRS2, ZNF419, EGR3, FMOD, ZNF79, RIMS2, KLHL24, MAFF, GADD45G, PPP1R15A, CACNG1, DNAJB9, CXCR4, STEAP1, JUN, RSPH14

Decreased expression (96):
- LOC202181
- N4BP3 (NEDD4 binding protein 3)
- LAX1 (lymphocyte transmembrane adaptor 1)
- CYP26A1 (cytochrome P450 family 26 subfamily A member 1)
- CASS4 (Cas scaffold protein family member 4)
- DGAT1 (diacylglycerol O-acyltransferase 1)
- EXOC6B (exocyst complex component 6B)
- GNL1 (G protein nucleolar 1)
- OVGP1 (oviductal glycoprotein 1)
- TAP1 (transporter 1, ATP binding cassette subfamily B member)
- BMAL2 (basic helix-loop-helix ARNT like 2)
- HPN (hepsin)
- MBOAT2 (membrane bound glycerophospholipid O-acyltransferase 2)
- TH (tyrosine hydroxylase)
- QPCT (glutaminyl-peptide cyclotransferase)
- CHST2 (carbohydrate sulfotransferase 2)
- PHC1 (polyhomeotic homolog 1)
- PCOTH (prostate and testis expressed opposite C1QTNF9B and MIPEP)
- S100A2 (S100 calcium binding protein A2)
- TGFB1I1 (transforming growth factor beta 1 induced transcript 1)
- EPB41L5 (erythrocyte membrane protein band 4.1 like 5)
- FUZ (fuzzy planar cell polarity protein)
- CCRL2 (C-C motif chemokine receptor like 2)
- FAM186A (family with sequence similarity 186 member A)
- SLC38A12 (solute carrier family 38 member 12)
- MAP3K1 (mitogen-activated protein kinase kinase kinase 1)
- PARD6A (par-6 family cell polarity regulator alpha)
- LIME1 (Lck interacting transmembrane adaptor 1)
- EDAR (ectodysplasin A receptor)
- HELZ (helicase with zinc finger)
- ANXA2P3 (annexin A2 pseudogene 3)
- VWA1 (von Willebrand factor A domain containing 1)
- MPP2 (MAGUK p55 scaffold protein 2)
- TDRD12 (tudor domain containing 12)
- TREM1 (triggering receptor expressed on myeloid cells 1)
- SHARPIN (SHANK associated RH domain interactor)
- POM121 (POM121 transmembrane nucleoporin)
- ARMCX2 (armadillo repeat containing X-linked 2)
- POLL (DNA polymerase lambda)
- STAG3 (STAG3 cohesin complex component)
- ASPSCR1 (ASPSCR1 tether for SLC2A4, UBX domain containing)
- PDE6C (phosphodiesterase 6C)
- UBXN6 (UBX domain protein 6)
- ZNF747 (zinc finger protein 747)
- ALS2CL (ALS2 C-terminal like)
- CABYR (calcium binding tyrosine phosphorylation regulated)
- UNKL (unk like zinc finger)
- RNPEPL1 (arginyl aminopeptidase like 1)
- ZNF510 (zinc finger protein 510)
- SDC3 (syndecan 3)
- ASH1L (ASH1 like histone lysine methyltransferase)
- CXADR (CXADR cell adhesion molecule)
- PRRG4 (proline rich and Gla domain 4)
- UNC93B1 (unc-93B1 regulator of TLR signaling)
- GLI3 (GLI family zinc finger 3)
- B3GNT4 (UDP-GlcNAc:betaGal beta-1,3-N-acetylglucosaminyltransferase 4)
- S100A9 (S100 calcium binding protein A9)
- KMT5A (lysine methyltransferase 5A)
- FBXL2 (F-box and leucine rich repeat protein 2)
- ACAD10 (acyl-CoA dehydrogenase family member 10)
- HAMP (hepcidin antimicrobial peptide)
- FAAH (fatty acid amide hydrolase)
- PIM1 (Pim-1 proto-oncogene, serine/threonine kinase)
- TOM1 (target of myb1 membrane trafficking protein)
- H2AC15 (H2A clustered histone 15)
- PLD3 (phospholipase D family member 3)
- ITGA3 (integrin subunit alpha 3)
- IFT54 (intraflagellar transport 54)
- TNFRSF11A (TNF receptor superfamily member 11a)
- GATB (glutamyl-tRNA amidotransferase subunit B)
- ZNF506 (zinc finger protein 506)
- TAF13 (TATA-box binding protein associated factor 13)
- POLH (DNA polymerase eta)
- SCGB2A2 (secretoglobin family 2A member 2)
- S100A4 (S100 calcium binding protein A4)
- RIN2 (Ras and Rab interactor 2)
- LONRF3 (LON peptidase N-terminal domain and ring finger 3)
- PIK3R2 (phosphoinositide-3-kinase regulatory subunit 2)
- RNF126P1 (ring finger protein 126 pseudogene 1)
- CLIP4 (CAP-Gly domain containing linker protein family member 4)
- CCP110 (centriolar coiled-coil protein 110)
- CEP97 (centrosomal protein 97)
- EN2 (engrailed homeobox 2)
- ZNF254 (zinc finger protein 254)
- CRIP1 (cysteine rich protein 1)
- XRCC3 (X-ray repair cross complementing 3)
- TRIM25 (tripartite motif containing 25)
- ERCC4 (ERCC excision repair 4, endonuclease catalytic subunit)
- KIAA0319L (KIAA0319 like)
- GSTA4 (glutathione S-transferase alpha 4)
- CRYBB2P1 (crystallin beta B2 pseudogene 1)
- MYL5 (myosin light chain 5)
- ADGRA3 (adhesion G protein-coupled receptor A3)
- DRD1 (dopamine receptor D1)
- NPIPB3 (nuclear pore complex interacting protein family member B3)
- NOS1AP (nitric oxide synthase 1 adaptor protein)

Gene set: vanoxerine-5702
